# NUDT19

Organism: Homo sapiens
Source: Harmonizome dataset LINCS L1000 CMAP CRISPR Knockout Consensus Signatures
Set type: gene perturbation
Association: gene-gene associations by differential expression of gene A following perturbation of gene B
Measurement: gene expression by L1000 assay

nudix (nucleoside diphosphate linked moiety X)-type motif 19.  (NCBI Entrez Gene Database, 390916)

Increased expression (250):
SSBP2, SCGB2A1, CA2, FIS1, SCGB2A2, SCGB1D2, PLAAT3, PEG10, TFPI2, MX1, IFIT1, RFTN1, ALCAM, ANPEP, CXCL14, KRT7, CXCL12, CDCA4, AHNAK2, PABPC4, NT5E, MYBL1, ATF3, ADAMTS1, NEAT1,
GNAS, MGLL, GULP1, GAL, LY6E, SRPX, SFRP1, PCOLCE, DEPP1, GNG11, HSPA1A, HOXC6, LAMP3, DDX21, RND3, HMGA1, ADAT1, GABRP, SPRED2, RRAGD, SWAP70, NPY1R, TRIM22, FLRT3, BEX3,
SGK1, DIPK1A, MAP7, H2AC6, PNMA8A, MVP, MKNK2, TRIP6, RET, XPO7, BEX4, HOXC10, LDOC1, RRS1, TXLNA, IGFBP6, TRIM8, SCPEP1, TAP1, TPBG, EHHADH, STC2, EFHD1, PDGFRL, DAXX,
LPAR1, KIAA0930, CDC20, TIMM22, MTCL1, IFI6, SQSTM1, PBX3, GBA1LP, SGCE, EEF1A2, MIR22HG, MT1X, FXR1, SLC20A1, PFN2, MME, UCHL1, RRAD, CYP1B1, MITF, BHLHE41, TMEM140, GAPDH, MFAP5,
GBE1, UBXN1, FOXD1, OXTR, IMPDH2, IFIT3, PLEKHA5, ALB, CFH, XIC, KRT8, ZMAT3, CRABP1, MAP7D1, ITPKB, OXA1L, TWIST1, AHSA1, PXDN, ADRA2A, SEMA5A, MELK, IFI27, SERPING1, PDGFD,
WDR13, ZDHHC11, LIMCH1, EEF1D, RHOD, HMOX1, DNAJA3, ECM1, ATP6V0B, FABP4, RIPK2, BTBD3, DDR2, ARPC4, SPINK1, AHNAK, ZDHHC7, ARHGEF40, SHOX2, EML1, ZSCAN18, CA12, BICC1, GOLM1, DNAJB2,
PLAGL1, FOLR1, DUSP7, TMEM131L, GUCY1A1, ISG15, NME3, UCP2, YBX1, AREG, LRRFIP1, WEE1, C14orf132, SERPINI1, PLA2G4C, GSDME, TP53I3, ADH1B, LCP1, EIF3G, H2BC12, ADIRF, THBD, PRKCSH, SPINT1,
GDF15, ATP6V1H, TPPP3, HSD17B2, UROD, TDRD12, GADD45A, ZFHX4, ELK3, RETREG1, CRP, DST, SERPINA6, POU2AF1, CYTH1, CTSA, MMP19, PSMB8, WDR45, NUDC, TPM2, WARS1, UBE2L6, PGAP6, RCAN1,
ELF5, KPNA6, VEGFC, ARPC1B, LRIG1, ELOVL1, PRRG1, FSCN1, IGF1R, BRMS1, BTG2, HABP2, CDKN1A, MT1H, MET, THBS2, SF3B2, PROS1, CPM, MAP4K4, MT1HL1, MT1F, IRF7, PLK1, GALNT7,
IGSF3, H2BC5, DYNLL1, MT1G, R3HDM4, GRB7, MBD1, BLNK, FADS3, PHOX2B, SDC4, DCLK1, FKBP4, EIF2S3, IRF9, HMGN3, MBD2, ARHGAP29, MALT1, TRPS1, ADAMTS5, MAGEA1, CTSZ, ASPN, SLC31A2

Decreased expression (249):
BMP4, HS2ST1, S100P, PCP4, CASP10, LPAR6, LCN2, FRZB, ENC1, CEACAM6, CCL4, DHRS2, CEMIP, RPS4Y1, CEACAM5, CCL20, GPX2, PLA2G2A, RHOB, CSRP3, COG7, PRKCB, GPR65, CCND2, CEACAM1,
MMP12, TSPAN6, MAD2L1, S100A9, SLC2A5, NELL2, ALOX5AP, TSPAN7, ATP10B, GZMA, NCAM1, EIF1AY, SORBS1, DACH1, CLEC2B, GLO1, PI3, NBL1, SUB1, LCP2, NUDT4, SKIC8, LYZ, NKG7, CYP3A5,
S100A7, PDE4D, FXYD6, PGAM1, SEC23A, KDM5D, CCNA2, CXCL8, PDE4B, AGR2, TMEM100, CCNB1IP1, PLN, FCER1G, GLUL, DES, COQ2, SNX10, GZMB, FCGBP, CXCL1, RLIG1, TNFSF10, AIM2, KRT20,
SDHAF3, PTPN22, NDNF, RCBTB2, ABCG2, MERTK, CD2, CD48, RXRA, SLC16A1, RNF43, RARRES1, TCEAL2, CFD, ALDH3A2, AGPAT5, S100A8, CDKN3, NR4A2, TCEAL1, ADORA2B, GPM6A, GASK1B, LGR5, AKR1B10,
CXCL3, FLNA, FERMT1, UBE2N, FASTKD3, FABP7, CST7, HS3ST1, DEFA6, TMEM106C, TMEM135, TARP, BCHE, SPARCL1, MGST2, TMEM14A, GZMH, KRT13, KCND3, SCD, IL2RB, C1QB, PTCH1, KLHL23, LAIR2,
H2AZ2, JMJD6, USP7, IFNG, ANGEL2, AOPEP, NFATC3, BIN2, CREB3L2, DEFA5, TIA1, ASF1A, SLAMF7, ACACA, NEDD9, RBFOX1, SPON1, CA3, XCL1, ATXN1, LGR4, CD46, ITM2A, MRTFB, TAGLN,
C3AR1, ERBB3, SLC27A2, RARRES2, C1QA, CARMIL1, RPS5, PON3, HPGD, GSTA4, TPM4, TXNDC9, NFE2L3, PAGE4, GPR35, OLFM4, PGK1, STON1, PTBP3, CAND1, CD69, APOC1, NDP, DCK, ZNF189,
CARHSP1, CRNKL1, DLGAP5, ZNF518A, FCGR2B, ID4, P3H2, ACP3, YME1L1, PLAGL2, GNLY, PDHX, IGFBP1, MS4A6A, COL5A2, NUSAP1, MNDA, G3BP2, DDX3Y, ITGAM, PRF1, POLE2, MIS12, MCM6, IPO5,
APOBEC3G, PRKACB, NAT1, ENO2, HP, IDH3A, COPS4, GCNT3, LBR, CDK1, ASXL2, GADD45G, ITGB3BP, CSTA, MAGEH1, PXMP2, MARCHF1, TMEM267, RAB5IF, EFNB2, DHCR7, NDUFAB1, SRP9, MRS2, RHOA,
CYBB, SRSF1, VBP1, CITED2, ZNF266, PDSS1, SULT2B1, CLCA1, LST1, DCHS1, CSGALNACT1, TNF, IDI1, SDHD, TCF21, JAG1, REG3A, GIPC2, SKI, PIN1, FABP1, PGAP1, SELENOF, PPP3CB

Link: https://ncbi.nlm.nih.gov/gene/390916
